Gene set: Ouabain (Octahydrate)_SK-MEL-2
Species: Homo sapiens
Database: Harmonizome dataset Tahoe Therapeutics Tahoe 100M Perturbation Atlas
Description: Ouabain (Octahydrate) perturbation in SK-MEL-2 cell line (Tahoe Therapeutics)
Set type: drug perturbation
Association: gene-drug perturbation associations by differential expression of gene following drug perturbation
Measurement: gene expression by RNA-seq

Increased expression (100):
- CXCL8 (C-X-C motif chemokine ligand 8)
- NEDD4L (NEDD4 like E3 ubiquitin protein ligase)
- IL1RAPL1 (interleukin 1 receptor accessory protein like 1)
- RASAL2 (RAS protein activator like 2)
- SLC39A11 (solute carrier family 39 member 11)
- FMN1 (formin 1)
- ABL2 (ABL proto-oncogene 2, non-receptor tyrosine kinase)
- TXNRD1 (thioredoxin reductase 1)
- EXT1 (exostosin glycosyltransferase 1)
- CD44 (CD44 molecule (IN blood group))
- LAMP2 (lysosome associated membrane protein 2)
- ATP13A3 (ATPase 13A3)
- TFPI2 (tissue factor pathway inhibitor 2)
- CMSS1 (cms1 ribosomal small subunit homolog)
- SERPINE2 (serpin family E member 2)
- FRMD5 (FERM domain containing 5)
- EPG5 (ectopic P-granules 5 autophagy tethering factor)
- CHD1 (chromodomain helicase DNA binding protein 1)
- TSC22D2 (TSC22 domain family member 2)
- ATP1A4 (ATPase Na+/K+ transporting subunit alpha 4)
- KCNQ5 (potassium voltage-gated channel subfamily Q member 5)
- PEX5L (peroxisomal biogenesis factor 5 like)
- CLIP4 (CAP-Gly domain containing linker protein family member 4)
- TM4SF1 (transmembrane 4 L six family member 1)
- HMGA2 (high mobility group AT-hook 2)
- GPHN (gephyrin)
- ANKRD28 (ankyrin repeat domain 28)
- NPM1 (nucleophosmin 1)
- GLS2 (glutaminase 2)
- NAV2 (neuron navigator 2)
- DCBLD2 (discoidin, CUB and LCCL domain containing 2)
- SPAG9 (sperm associated antigen 9)
- SOD2 (superoxide dismutase 2)
- FSTL5 (follistatin like 5)
- FNIP1 (folliculin interacting protein 1)
- ZFAND3 (zinc finger AN1-type containing 3)
- PTPRG (protein tyrosine phosphatase receptor type G)
- SLC4A7 (solute carrier family 4 member 7)
- INPP4B (inositol polyphosphate-4-phosphatase type II B)
- CCNL1 (cyclin L1)
- TUSC3 (tumor suppressor candidate 3)
- HIF1A (hypoxia inducible factor 1 subunit alpha)
- ANXA5 (annexin A5)
- PUM3 (pumilio RNA binding family member 3)
- MBNL1 (muscleblind like splicing regulator 1)
- CAMTA1 (calmodulin binding transcription activator 1)
- ANLN (anillin, actin binding protein)
- SMAD3 (SMAD family member 3)
- CORO1C (coronin 1C)
- EP300 (EP300 lysine acetyltransferase)
- KPNA4 (karyopherin subunit alpha 4)
- GULP1 (GULP PTB domain containing engulfment adaptor 1)
- HIVEP2 (HIVEP zinc finger 2)
- ALCAM (activated leukocyte cell adhesion molecule)
- ANKRD1 (ankyrin repeat domain 1)
- PCLO (piccolo presynaptic cytomatrix protein)
- COG5 (component of oligomeric golgi complex 5)
- PUM2 (pumilio RNA binding family member 2)
- WDR43 (WD repeat domain 43)
- ETS1 (ETS proto-oncogene 1, transcription factor)
- EPS8 (EGFR pathway substrate 8, signaling adaptor)
- VMP1 (vacuole membrane protein 1)
- TRIQK (triple QxxK/R motif containing)
- HUWE1 (HECT, UBA and WWE domain containing E3 ubiquitin protein ligase 1)
- YWHAG (tyrosine 3-monooxygenase/tryptophan 5-monooxygenase activation protein gamma)
- NOTCH2 (notch receptor 2)
- HSP90AB1 (heat shock protein 90 alpha family class B member 1)
- CLTC (clathrin heavy chain)
- RBM39 (RNA binding motif protein 39)
- KYNU (kynureninase)
- WDR36 (WD repeat domain 36)
- ERBIN (erbb2 interacting protein)
- MSN (moesin)
- COMMD10 (COMM domain containing 10)
- ECT2 (epithelial cell transforming 2)
- LSAMP (limbic system associated membrane protein)
- NAMPT (nicotinamide phosphoribosyltransferase)
- TEAD1 (TEA domain transcription factor 1)
- CLINT1 (clathrin interactor 1)
- MAGI3 (membrane associated guanylate kinase, WW and PDZ domain containing 3)
- UBR4 (ubiquitin protein ligase E3 component n-recognin 4)
- CTNNA2 (catenin alpha 2)
- TASOR2 (transcription activation suppressor family member 2)
- LCORL (ligand dependent nuclear receptor corepressor like)
- ASH1L (ASH1 like histone lysine methyltransferase)
- TRIO (trio Rho guanine nucleotide exchange factor)
- G3BP1 (G3BP stress granule assembly factor 1)
- FBXW7 (F-box and WD repeat domain containing 7)
- NPC1 (NPC intracellular cholesterol transporter 1)
- OGT (O-linked N-acetylglucosamine (GlcNAc) transferase)
- GOLGA4 (golgin A4)
- ZEB2 (zinc finger E-box binding homeobox 2)
- CENPF (centromere protein F)
- PKP4 (plakophilin 4)
- CRY1 (cryptochrome circadian regulator 1)
- MKLN1 (muskelin 1)
- TCERG1 (transcription elongation regulator 1)
- PTPN12 (protein tyrosine phosphatase non-receptor type 12)
- ANXA2 (annexin A2)
- HSPA5 (heat shock protein family A (Hsp70) member 5)

Decreased expression (100):
NLGN1, VIM, FN1, AKAP12, GAPDH, RAD51B, IMMP2L, RPS3, LINGO2, FTL, TMSB10, RPL35A, NRG3, MT2A, PFKFB4, IFI6, PTMA, RPL23, ZBTB20, HSP90AA1, RPLP1, RPS8, FHIT, RPL11, ACTG1,
RPL31, FNDC3B, MAML3, RNF213, CHST11, ZMYND8, RPS12, FLNB, PGK1, RPL34, SERPINA3, TPT1, RPLP2, RPL37A, NDRG1, RPS23, IGF1R, RPS14, MACROD2, B2M, HLA-B, VDAC1, IGFBP3, RPL38, CFAP20DC,
RPS29, RPS6, AGAP1, CNKSR3, CADM1, RPS13, RPS27A, PRAME, ANGPTL4, ENO2, BMPR2, RPS21, S100A9, RPL19, TPI1, RPS24, RPL36, SP100, RRBP1, HMGA1, ZKSCAN1, BBX, FOXP1, RERE, CYB5R3,
RPL36A, RPL28, RPS16, RPS19, PARP14, MARCKS, RPS17, EIF2AK2, RACK1, RPL12, LOC112694756, WWOX, EXOC4, MAGI2, PRKRIP1, RPS4X, CTSD, SQSTM1, LRMDA, PHF21A, TIMP2, SOX10, RPL27, RPS25, POLR2F
